Organism: Homo sapiens
Source: Enrichr library LINCS L1000 Chem Pert
Set type: genes differentially expressed after treatment with a drug or compound
Resource: https://clue.io/

Up-regulated or higher (33):
AMD1 TPD52L2 C11orf71 GOLPH3 GAP43 NPR2 PGM5 GDI2 DDX60 ADAMTS2 BCL6 FGFR4 KLHDC8A B4GALT3 PRCP KIAA0753 ARMH3 CDK18 PODNL1 GABRR2 FTSJ1 PLCB3 OPLAH PPP1R14B GNAT1
EIF3J RHOV BCL7A CGREF1 AFF1 ZNF287 ATXN10 ACTG1

Down-regulated or lower (67):
MEAK7 ARHGAP26 NPM1 BTNL2 ITSN1 COPS8 SEC63 ING4 KIF14 HMOX1 ADD3 IGFBP2 NENF ITGA8 PDIA6 OR1D2 NCKAP1 ARHGAP35 IRS1 CYLD PPFIBP2 CNOT3 IFI44L KRT31 KIF15
CDH6 CCDC91 AREG NCAPD2 HNRNPR ACTL7A HUNK CENPN DECR2 KDM5B ERG NUP98 KDELR2 ZNF821 GNAI3 COPS7B CNOT8 CDT1 ABCA5 IGFBP1 MAGEB2 TAF4 PPIA CBFA2T2 NPM3
NR4A3 HUS1 KERA PRDM16 KIF22 MLNR IL6ST NOP14-AS1 KCNN4 ARFGEF1 ADARB1 AKAP13 IPO7 ADAMTS8 SGSH MGRN1 INO80B

Set: CPC002 HCC515 24H-naloxone hydrochloride-10.0
